Organism: Homo sapiens
Source: Enrichr library LINCS L1000 Chem Pert
Set type: genes differentially expressed after treatment with a drug or compound
Resource: https://clue.io/

Up-regulated or higher (16):
ADH5 ASRGL1 BATF BTF3P11 C6orf62 CA5BP1 CDKN2A DSG2 FUBP1 GNL3L GOLGA2 GRID2 GYS1 PSMA7 SNCA TRIM13

Down-regulated or lower (8):
ANKRD12, COX7C, DNAJC4, FEZ2, MSRA, NOP14-AS1, SNHG20, TFDP1

Set: CPC015 MCF7 24H-butoconazole-10.0
